Gene list: USP21
Species: Homo sapiens
Database: Harmonizome dataset CM4AI KOLF21J CRISPRi Gene Perturbation Atlas
Description: ubiquitin specific peptidase 21. This gene encodes a member of the C19 peptidase family, also known as family 2 of ubiquitin carboxy-terminal hydrolases. The encoded protein cleaves ubiquitin from ubiquitinated proteins for recycling in intracellular protein degradation. The encoded protein is also able to release NEDD8, a ubiquitin-like protein, from NEDD8-conjugated proteins. This gene has been referred to as USP16 and USP23 but is now known as USP21. Alternatively spliced transcript variants have been described. [provided by RefSeq, Jul 2008] (NCBI Entrez Gene Database, 27005)
Set type: gene perturbation
Association: gene-gene perturbation associations by differential expression of gene A following perturbation of gene B
Measurement: gene expression by RNA-seq

Increased expression (194):
PCDHA7, TM4SF20, PDZD9, WT1, FFAR4, GFAP, OPRL1, ASPA, RFPL3, CAPNS2, PRODH2, RS1, USH1G, PDILT, HRH1, IGFL2, PLIN1, CABP4, TMEM176A, DEFB106B, ABCG5, LRRIQ4, SLC10A5, ERAP2, CCDC83,
PCDHGA12, CD22, AMIGO3, IRX4, ZC3H11B, GPAT2, HIC1, NPIPA3, TBATA, ATOH8, PRDM16, SPX, HMX1, MPP4, RNF39, PSTPIP1, CDX1, LOC107986837, TMEM271, GOLGA6L7, HAO2, MT3, DDC, LTB4R2, CAPN9,
GPR33, GUCY1A1, RTL9, SPMIP2, CIMIP2C, LRRC8C-DT, MINDY4B, IHO1, H2AC1, GSTT4, JAML, ALX4, ZG16, ACER1, OR2L2, DMBX1, SIM2, PTP4A1, SLC22A25, CLDN2, PCDHB11, GGT5, MYOT, S100G, ELOVL3,
OTOR, SAG, ASB4, ZNF705D, SDR16C5, SYT15, SBSN, MTNR1B, VWC2L, TRHR, MUC17, CCDC27, COX6A2, GABRR2, PAGE4, SLC6A13, AKNAD1, GOLGA6D, GOLGA6A, EMX2, KLF2, SMIM23, CXCR2, GPR12, KCNK4,
GFI1B, PCDHGB4, CHI3L1, ANKS4B, SLC36A3, VMO1, NPY2R, GBX1, CASQ1, ADCY4, SERPINB7, KLHL10, IGIP, SLC38A3, DND1, INSM1, NT5C1B, MAGED4B, RIPPLY2, CHRNA1, RAB40AL, SMIM22, CHRDL2, DEFB134, RNF224,
GLT6D1, RERGL, OR11G2, PPY, SYTL4, DMRTC1, MSLN, BPIFC, GREM1, ANGPTL6, POPDC2, IL37, PLA2G1B, GPR179, PXT1, KIF4B, ABCA10, OR13A1, C9orf50, BEND7, ZNF510, PCDHA11, C9orf43, FKBP6, TMED6,
PROX1, ZNF17, HTR2C, CTRL, ZBTB1, JMJD4, RAPH1, CRYGS, PEPD, CDC5L, GAREM2, MMS19, SPMIP6, PIK3R2, CD200R1, SPINDOC, FASTKD4, MNS1, FBXL19, PCDHGB5, FGD3, BTBD17, WTAP, LUC7L3, CTSC,
OR1F1, OXER1, CDC20B, HSD17B1, PDE9A, KCTD1, RPS26, CDC26, MED17, RGS19, CIART, DUSP7, ZNF91, VAC14, TNFSF12, CHD8, ORAI1, TMEM59, AEBP2

Decreased expression (101):
GREP1 OR2AG2 FETUB CEP295NL C16orf86 OC90 NUDT18 CAPS NWD1 CNTN6 UAP1L1 PIAS4 SNTN MMP3 DUSP15 SLC26A7 MYOCOS PHF24 RHCE BDKRB2 CMKLR1 OR51M1 PGA5 CLDN23 NPIPB9
LYSMD1 THPO ELAVL1 GPR162 BMX CERS3 TMEM204 ALOXE3 CDK20 CNGB3 CDHR4 ERICH6B SVOP HLA-DOB KLHDC1 LY96 RBM20 F11 SMPD1 ZNF256 ANKRD45 UBE2V1 MFF ZNF236 CLCN2
SLC10A1 GNL3L ANKRD36C CCDC184 RPS7 SMARCD2 BTN2A2 ACBD3 RUMY1 PITPNC1 MAFA FSCN3 TRABD2A SLITRK3 OCEL1 SYT4 LATS1 CHID1 SHBG CNKSR2 GDPD2 PRR5 RNF220 KCTD5 MPPED1
CNOT7 STMN3 NUDT22 KCNMB1 ACP3 CNTD1 KLHDC8A STAU2 PLSCR1 FBXO17 ZNF619 ARMH1 UBE2Z TRAF4 ADAMTS13 NIPBL HSPA12B INTS2 SSUH2 RB1CC1 TMEM53 TRAPPC5 MARK2 DGKI CHODL
PABPC5
